CPD003 PC3 6H-cilnidipine-10.0
Homo sapiens, Enrichr library LINCS L1000 Chem Pert

Set type: genes differentially expressed after treatment with a drug or compound
Resource: https://clue.io/

Up-regulated or higher (55):
- AP2S1 (adaptor related protein complex 2 subunit sigma 1)
- ARHGAP26 (Rho GTPase activating protein 26)
- KDM4A (lysine demethylase 4A)
- CALU (calumenin)
- PRDM16 (PR/SET domain 16)
- MARF1 (meiosis regulator and mRNA stability factor 1)
- LGR4 (leucine rich repeat containing G protein-coupled receptor 4)
- PPIE (peptidylprolyl isomerase E)
- MCTP1 (multiple C2 and transmembrane domain containing 1)
- GOLT1B (golgi transport 1B)
- PODXL (podocalyxin like)
- APOA1 (apolipoprotein A1)
- EGF (epidermal growth factor)
- CHRD (chordin)
- CEP290 (centrosomal protein 290)
- ATP6V0A1 (ATPase H+ transporting V0 subunit a1)
- KCNA3 (potassium voltage-gated channel subfamily A member 3)
- SYTL2 (synaptotagmin like 2)
- ANXA2P1 (annexin A2 pseudogene 1)
- MARS1 (methionyl-tRNA synthetase 1)
- TM4SF1 (transmembrane 4 L six family member 1)
- CD80 (CD80 molecule)
- SYT11 (synaptotagmin 11)
- MPP3 (MAGUK p55 scaffold protein 3)
- ZWINT (ZW10 interacting kinetochore protein)
- LOC145678
- C2CD2 (C2 calcium dependent domain containing 2)
- PATJ (PATJ crumbs cell polarity complex component)
- ARHGAP22 (Rho GTPase activating protein 22)
- OTOF (otoferlin)
- AAGAB (alpha and gamma adaptin binding protein)
- GM2A (ganglioside GM2 activator)
- SLC29A1 (solute carrier family 29 member 1 (Augustine blood group))
- PRR16 (proline rich 16)
- NTRK2 (neurotrophic receptor tyrosine kinase 2)
- DEFB1 (defensin beta 1)
- PPP6R1 (protein phosphatase 6 regulatory subunit 1)
- IGF2R (insulin like growth factor 2 receptor)
- PLSCR2 (phospholipid scramblase 2)
- UTP14A (UTP14A small subunit processome component)
- MEAK7 (MTOR associated protein MEAK7)
- FAM234B (family with sequence similarity 234 member B)
- GABBR2 (gamma-aminobutyric acid type B receptor subunit 2)
- KAT8 (lysine acetyltransferase 8)
- POU3F2 (POU class 3 homeobox 2)
- DYRK2 (dual specificity tyrosine phosphorylation regulated kinase 2)
- KCNJ3 (potassium inwardly rectifying channel subfamily J member 3)
- GABPB1 (GA binding protein transcription factor subunit beta 1)
- ARHGAP19 (Rho GTPase activating protein 19)
- NOX4 (NADPH oxidase 4)
- COCH (cochlin)
- MAP4K1 (mitogen-activated protein kinase kinase kinase kinase 1)
- ID4 (inhibitor of DNA binding 4)
- ATXN1 (ataxin 1)
- SLC27A3 (solute carrier family 27 member 3)

Down-regulated or lower (60):
- COASY (Coenzyme A synthase)
- NIPSNAP1 (nipsnap homolog 1)
- WDR26 (WD repeat domain 26)
- DUSP1 (dual specificity phosphatase 1)
- BBS4 (Bardet-Biedl syndrome 4)
- ADRB2 (adrenoceptor beta 2)
- IGFBP1 (insulin like growth factor binding protein 1)
- NALF2 (NALCN channel auxiliary factor 2)
- TMEM230 (transmembrane protein 230)
- FIRRM (FIGNL1 interacting regulator of recombination and mitosis)
- NUP133 (nucleoporin 133)
- ABCF3 (ATP binding cassette subfamily F member 3)
- AFF1 (ALF transcription elongation factor 1)
- RRP8 (ribosomal RNA processing 8)
- GP2 (glycoprotein 2)
- ADAMTS9 (ADAM metallopeptidase with thrombospondin type 1 motif 9)
- ARHGAP25 (Rho GTPase activating protein 25)
- TFDP1 (transcription factor Dp-1)
- DNAI2 (dynein axonemal intermediate chain 2)
- CD7 (CD7 molecule)
- EXTL1 (exostosin like glycosyltransferase 1)
- TPD52L2 (TPD52 like 2)
- AP1M2 (adaptor related protein complex 1 subunit mu 2)
- PPIG (peptidylprolyl isomerase G)
- CASP3 (caspase 3)
- ENPP1 (ectonucleotide pyrophosphatase/phosphodiesterase 1)
- ATXN7L1 (ataxin 7 like 1)
- ARRB2 (arrestin beta 2)
- PRKACA (protein kinase cAMP-activated catalytic subunit alpha)
- ZNF148 (zinc finger protein 148)
- UBE2J1 (ubiquitin conjugating enzyme E2 J1)
- ALOX5AP (arachidonate 5-lipoxygenase activating protein)
- DDX4 (DEAD-box helicase 4)
- BTC (betacellulin)
- QTMAN (queuosine-tRNA mannosyltransferase)
- CIB2 (calcium and integrin binding family member 2)
- BMP1 (bone morphogenetic protein 1)
- ADSS2 (adenylosuccinate synthase 2)
- CREB3L1 (cAMP responsive element binding protein 3 like 1)
- EEF1D (eukaryotic translation elongation factor 1 delta)
- ASXL2 (ASXL transcriptional regulator 2)
- CCHCR1 (coiled-coil alpha-helical rod protein 1)
- ITGB3BP (integrin subunit beta 3 binding protein)
- ESS2 (ess-2 spliceosome associated protein)
- OXA1L (OXA1L mitochondrial inner membrane insertase)
- CEP83 (centrosomal protein 83)
- CCL17 (C-C motif chemokine ligand 17)
- DAG1 (dystroglycan 1)
- APRT (adenine phosphoribosyltransferase)
- ATG9A (autophagy related 9A)
- AMIGO2 (adhesion molecule with Ig like domain 2)
- SQSTM1 (sequestosome 1)
- HCG4 (HLA complex group 4)
- ACSBG1 (acyl-CoA synthetase bubblegum family member 1)
- GMNN (geminin DNA replication inhibitor)
- AGXT (alanine--glyoxylate aminotransferase)
- CLIC4 (CLIC family member 4)
- BIRC2 (baculoviral IAP repeat containing 2)
- GAR1 (GAR1 ribonucleoprotein)
- DNASE1L1 (deoxyribonuclease 1 like 1)
